Gene set: GJB5
Species: Homo sapiens
Database: Harmonizome dataset LINCS L1000 CMAP CRISPR Knockout Consensus Signatures
Description: gap junction protein, beta 5, 31.1kDa. This gene encodes a member of the beta-type (group I) connexin family. The encoded protein is a gap junction protein involved in intercellular communication related to epidermal differentiation and environmental sensing. This gene has been linked to non-small cell lung cancer. [provided by RefSeq, Nov 2012] (NCBI Entrez Gene Database, 2709)
Link: https://ncbi.nlm.nih.gov/gene/2709
Set type: gene perturbation
Association: gene-gene associations by differential expression of gene A following perturbation of gene B
Measurement: gene expression by L1000 assay

Increased expression (250):
SERPINF1, RPS4Y1, MGP, IFI27, MX1, GNAS, SRPX, SPARCL1, ALDH1A2, TACSTD2, KRT5, NRN1, IGFBP2, KRT14, IFITM1, MSX1, S100A7, RGS5, IFITM3, PRAME, ASPN, IFIT1, AZGP1, TUBA1A, CRIP1,
NIBAN1, IFI44, BCHE, SPON2, GUCY1A1, KLK3, TSPYL5, AOC3, STEAP1, MCAM, CD93, A2M, USP18, MDK, GABRP, HEY1, IGF1, SPARC, OAS2, TYRP1, TNFSF10, ISG15, SFN, ADH1B, COX7A1,
AHNAK2, TUBB2A, COL3A1, ACP3, PSMB8, OLFM4, IFI6, LGALS3BP, HLA-DQA1, CX3CL1, ACP5, LGR5, ARMCX1, SPRR1B, OXA1L, LGALS1, LAMP3, EIF1AY, CXCL14, IFITM2, COL6A2, ESD, CHRDL1, NDN, RAPGEF5,
KLK2, PRR7, PROM1, KRT6A, FILIP1L, LPAR6, EGFL6, PLN, MX2, NPY1R, ANO1, CDH5, RXYLT1, COL21A1, NES, ISG20, KRT1, CTSK, POLR1D, SFTPB, CAPN3, CDH1, MREG, PHF11, IFI44L,
MSMB, CNN1, NKX3-1, LSM5, CCL20, BST2, CD200, AMDHD2, OGN, GPM6B, HLA-B, ADA, PUF60, IRF7, CCDC85B, ECM2, TGFB1I1, SPRY4, IL13RA2, G0S2, GREB1, MEOX1, ETS1, LUM, WFDC2,
TMEM204, NPM3, ICAM2, NDRG2, F12, KRT15, COL15A1, RPL36, IFI16, LTB, VWF, SELE, SIGIRR, COL18A1, PRSS8, KDM5D, PDLIM4, LAMA4, NUDT15, PCP4, TMEM268, SLC25A6, SEPTIN9, PHB2, SMARCD2,
DPT, HERC6, PCOLCE2, IRF6, CES1, SERPINA3, CD36, PTP4A3, SERPINB5, IRF9, KRT2, OAS1, CHMP4A, FXYD6, DCN, CCL18, CD302, TNS1, SLC5A6, LHFPL6, NOTCH3, ATF4, LGALS13, TMC5, ALDH1A3,
FOLH1B, PLA1A, MEOX2, PDZRN3, PSMB9, LYRM4, SHFL, LAMC2, FABP4, CCNB1IP1, PDLIM2, DCPS, ELOVL5, KCNN2, CSTA, SNRK, FXYD1, STAP2, MFNG, CD81, RGS10, PRPF19, ADGRL2, IFIH1, GALNT6,
LDLRAD4, NID1, ISLR, GARS1, EEF1D, SFTPA2, DDX60, ATP5MC2, ITIH5, CEACAM5, ADAMTS5, NUPR1, HERC5, SMTN, SLC39A4, SRC, MCOLN1, HLA-F, MME, LAMB3, PLCL1, ERG, UBXN1, LY6D, KLF2,
RNASE1, NEFH, CRY1, SEPTIN6, DES, LMOD1, GPC4, SP110, C1orf54, CLEC3B, SERPINB9, CCL19, RAB38, PALMD, SNHG32, SELL, PDLIM3, FBLN5, IFI35, HIGD2A, MTUS1, DYRK3, ZBTB10, RAD23B, DNTT

Decreased expression (250):
MAP7 CLC RHOBTB3 CA2 HMGCS2 S100P DHRS2 AKR1C3 BEX1 ELANE CHI3L1 CLU PCNA ABHD4 SLC38A1 SIK1 MS4A3 XIC FGFR3 HBD ABCD3 DNAJC6 BAMBI CA12 CITED2
ZBTB38 PPP1R3C SCARB2 BASP1 SLC30A1 SLC39A8 KLF9 TNS3 TOB1 MAP3K5 PRG2 YTHDF1 FTH1 SERPINE2 AZU1 ENC1 LYPD1 LRP8 NEAT1 ARNT2 RNASE2 EREG GLIPR1 DUSP1 KRT18
SMC1A TRAM1 CREB3L2 CGA CDA ADAM10 S100A10 HHEX ITGAV VAV3 AKR1C1 MTF2 OBSL1 RAP2A CPD SPINK1 RHOB SLC1A3 FRS2 ADM PLXNB2 ASXL2 ENPP1 GSTM3 NOTCH2NLA
MN1 KCNJ16 FNBP1L LXN DAB2 ADCY9 TPBG PF4 ATP8B1 PDZK1 PON2 WWC1 EIF4G3 STEAP3 CD40 SLC2A5 DEFA4 TGFB1 E2F2 AMIGO2 MYRF DAPK1 RNASE3 MYBL1 PPBP
SLCO4A1 HK2 TUFT1 SLC26A2 RDX CANX KCTD5 EFHD1 ABCC3 VCAM1 HSPA1A SCD NHERF1 CRISP3 HP GALNT12 TPD52L1 TNIK PDGFC RC3H2 SLC2A1 SNX5 NXF3 ACAA2 TM9SF3
LMAN1 KAZN ZNF721 DSE WNT5A BICC1 CTSG USO1 PRKCI GALNT1 RNF128 GPRC5C NOTCH2 SPR GBP2 PHACTR2 NPAS2 ATP7A PCSK6 PRKCA KRT8 RGS1 CLDN10 ADNP SAMSN1
BHLHE41 LEPROTL1 HSD17B2 PNMA2 ALB TMEM164 VAMP8 GOLIM4 PTBP3 DHCR24 REEP1 SGPP1 BLVRB COMT CTNND2 PTER WT1 BLNK RAB13 HDC L1CAM MYL1 TMED5 APMAP RAB1A
NNMT ELF4 S100A12 TSPO SLC27A2 GOLGA8A SLC35D1 ALDH4A1 ADAM28 MED13 SLC24A3 HIPK2 SPAG9 ABAT EVI2A IL18 PCDHGA3 RAB21 RCHY1 HACD3 PPP3CA RABGAP1L SERPINA1 RGS13 PAPSS2
SLC1A1 SYNE1 TGFB2 NKX2-2 EXOC5 AHR NR4A2 PRTN3 GPRC5A GATM MFSD1 PPFIA1 SRGN PLEK PDZD8 CXCL13 ANKMY2 TNNT1 KIAA0319L GNA13 KDM5A EPS8L2 MBOAT7 BCAS1 RNFT1
PFDN4 BCAR3 MAPT SLC7A5 GPR137B GUCY2C CDH11 ACOX1 CPA3 ACTR2 EPX AFF1 MUC5B OLIG2 RIDA PAX6 PRKD3 CRYBG3 GSR LOC105375355 TPCN1 MINPP1 KRT23 HYOU1 PHIP
